Organism: Mus musculus (genes given as human orthologs)
Source: Harmonizome dataset RummaGEO Gene Perturbation Signatures
Set type: gene perturbation
Association: gene-gene perturbation associations by differential expression of genes across RNA-seq samples from NCBI GEO
Measurement: gene expression by RNA-seq

Increased expression (594):
ABHD12, ABRA, ABTB2, ACSL1, ADAMTSL1, ADAMTSL5, ADGRL3, AGFG2, AK3, ALG13, ALG2, ALS2, ANGEL1, ANKRD13A, AP2M1, APBA1, APBB2, APCDD1, APOD, APOLD1, APP, APPBP2, ARCN1, ARF4, ARFGAP1,
ARHGAP32, ARHGEF26, ARHGEF37, ARID3A, ARMC2, ARMCX1, ARSI, ASRGL1, ASXL1, ATF4, ATG9A, ATP8B1, B3GNT9, B4GALT3, BCAP31, BCL2L11, BDH1, BDH2, BEND6, BGN, BLZF1, BMP6, BNIP1, BTBD2, BTG3,
BTN1A1, C11orf58, C1orf21, C2CD2L, CACNG7, CAMSAP2, CAND1, CAPN6, CAVIN3, CCDC134, CCDC47, CCDC8, CCDC81, CCDC9, CD200, CD22, CD24, CD83, CDC37L1, CDK17, CDK5RAP2, CDKL5, CDKN1C, CDKN2D, CDO1,
CDR2, CDV3, CDYL, CEMIP2, CEP72, CEP85L, CERCAM, CHADL, CHRM4, CHST11, CIBAR1, CLCC1, CLCN5, CLDN12, CLDN9, CLEC3A, CLINT1, CLOCK, CMKLR1, CNN3, CNOT2, COL11A1, COL11A2, COL27A1, COL2A1,
COL8A2, COL9A1, COL9A2, COLGALT1, COMP, COPA, COPG1, COX4I2, CPXM1, CREB3L2, CRISPLD2, CRTAP, CSPG4, CST6, CTNNAL1, CYBRD1, CYP26B1, CYP39A1, DAB2, DACH1, DACT1, DACT3, DCAF17, DCDC2C, DENND10,
DENND11, DENND2A, DENND5B, DHCR7, DPF2, DSPP, DVL2, ECEL1, ECT2L, EDIL3, EFNB1, EGFL7, EIF2AK3, ELOB, ELOVL4, ELOVL5, ELP4, ELP5, EMC7, EPB41L2, EPHA7, EPM2A, EPS15, ERLEC1, ERP44,
ETS1, EXOSC10, EXTL1, FADS1, FADS2, FAM171B, FAM180A, FAM89A, FASTK, FAT4, FBN2, FBXL16, FBXL2, FBXO10, FBXO42, FBXO44, FBXO7, FGFR1, FGFR2, FGFR3, FICD, FIZ1, FKBP10, FKBP9, FLI1,
FLVCR2, FLYWCH2, FNDC3B, FOXA3, FOXD2, FOXG1, FOXJ2, FRAS1, FRMD4B, FRY, FRZB, FXR2, FXYD6, FYRD1, GABRA3, GATA4, GBF1, GLI2, GMPPB, GNG13, GOLGA5, GOLPH3, GORASP2, GPC2, GPT2,
GPX7, GRAMD2A, GRAMD2B, GRB10, GUCY1B1, GXYLT2, H3C1, HAPLN1, HAUS8, HAX1, HCK, HCN2, HDLBP, HGD, HGS, HMCN1, HMGCR, HOXB2, HOXB6, HOXB7, HOXB9, HR, HSPG2, IDUA, IFRD1,
IFT20, IGDCC4, IGF2, IGF2R, IGSF1, IL17D, IL17RD, IL1RAPL1, IL2RA, IRS1, ISL2, ITFG2, ITGA10, ITGB3, JAZF1, JMY, KCMF1, KCNS1, KCTD1, KCTD14, KDELR3, KIAA0040, KIAA0586, KIAA2012, KIAA2013,
KIF5C, KLF2, KLF5, KLHL15, KREMEN2, LAMB3, LGALSL, LHX2, LHX9, LINGO1, LMAN1, LMAN2L, LMF1, LPAR1, LPAR4, LRCH2, LRP12, LRP4, LRP5, LRP6, LRRC8C, LTBP4, LTV1, LYPD6, MAFB,
MAML2, MAMLD1, MAP3K10, MAP3K3, MAP4K4, MAPK15, MAPK7, MATN1, MATN3, MBNL2, MBOAT2, MDFI, MDGA1, ME1, MECOM, MED27, MEF2B, MEGF9, MELTF, MERTK, MFAP3, MGAT4A, MIA, MIA3, MID2,
MINAR1, MKNK1, MLLT3, MMP17, MOSMO, MOSPD3, MOXD1, MPPED2, MPZL1, MRGPRD, MSI2, MST1R, MTF1, MTMR2, MTREX, MYH7B, MYRF, NANS, NAP1L2, NBAS, NBDY, NCKAP1, NEDD9, NEMP2, NEO1,
NFIC, NHSL1, NID2, NINJ2, NOTCH2, NPR3, NPTXR, NRBP1, NRM, NUAK1, NUDT17, NUP54, NUP88, NUPR1, ODF2, OLFM3, OSGIN2, P3H1, P3H4, P4HA2, PABPC4L, PACSIN2, PAPSS2, PAQR9, PAX1,
PCDH8, PCED1A, PCYT1B, PDGFRL, PDIA5, PDLIM4, PDPN, PDS5A, PDZRN4, PFN2, PGAP4, PGRMC2, PHACTR1, PHF1, PHF23, PHLDB1, PHLPP2, PIAS3, PIEZO2, PIK3CD, PIK3R6, PIP5KL1, PKD1, PLAGL1, PLCH2,
PLEKHF2, PLET1, PLIN3, PLOD1, PLPPR5, PLSCR2, PLVAP, PLXNA4, PMP22, POFUT2, POGZ, POLR2M, PPFIA2, PPFIBP1, PPIC, PPM1E, PPP1R1B, PPP1R3B, PPP1R9A, PPP6R3, PRADC1, PRAF2, PRKG2, PRMT8, PRPS1,
PRSS12, PRSS16, PRSS53, PSMB6, PTBP3, PTH1R, PXDC1, PYCR1, QKI, RAB11FIP3, RAB11FIP4, RAB15, RAB3IP, RAB6A, RAB7A, RAD23B, RAP1GAP, RASL10A, RASL11B, RCBTB2, RCE1, RCN3, RCOR2, RCOR3, RECK,
REEP5, RFLNA, RFTN2, RGP1, RGS7BP, RHBDL3, RIMKLB, RNF130, RNF144A, ROBO1, RPN1, RPP30, RPUSD1, RRBP1, RTL3, RUNX1, RUSC1, RYBP, S1PR3, SACK1G, SAMD4B, SCFD1, SDHB, SEC13, SEC16A,
SEC16B, SEC23A, SEC24D, SEC31A, SEPTIN5, SEPTIN8, SERF1B, SERINC4, SERPIND1, SERPINH1, SETD3, SFR1, SFRP5, SH3GL1, SHISA2, SHISA9, SIX4, SKA2, SLBP, SLC10A7, SLC13A2, SLC30A2, SLC31A1, SLC35A2, SLC35B2,
SLC38A3, SLC39A14, SLC39A7, SLC39A8, SLC41A1, SLIT3, SMAD1, SMAP1, SMC6, SMOC2, SNAI2, SNORC, SNX22, SOBP, SORBS1, SORT1, SOX6, SOX8, SOX9, SRF, SRPRA, SRPRB, SSR2, SSR3, STARD8,
STBD1, STK4, STMP1, STT3A, STXBP1, STXBP5, SUCO, SURF4, SYMPK, SYNPO, SYTL2, SZRD1, TAB2, TAMALIN, TAPT1, TBC1D10A, TCF24, TENT2, TET1, TFG, TM2D1, TM7SF3, TMCO1, TMED10, TMED2,
TMEM107, TMEM117, TMEM129, TMEM181, TMEM209, TMEM214, TMEM39A, TMEM41B, TMEM45A, TMEM47, TMEM50B, TMEM67, TNRC18, TNS3, TOR1AIP2, TP53BP2, TP53I13, TPBG, TPCN1, TRAM1, TRAM2, TRIB3, TRIQK, TRO, TSC22D4,
TTBK2, TUBB2A, TUBGCP2, UBE2D3, UBQLN1, UBR7, UBTD2, UGT8, ULBP1, UNC13A, UNK, USO1, UTP11, VASH2, VKORC1, VLDLR, VPS37B, WDR48, WDR54, WHAMM, WNK2, WNT1, WSCD2, XBP1, XPO1,
XYLT1, YAF2, YAP1, YIPF5, YWHAQ, ZBTB7C, ZCWPW1, ZDHHC8, ZDHHC9, ZFAND2A, ZFP91, ZFPM2, ZMAT1, ZNF25, ZNF280B, ZNF367, ZNF516, ZNF608, ZNRF3

Decreased expression (376):
TRAF3IP2, BTF3, GALNT15, STRA6, GPR87, NCSTN, OMP, CLIC4, PSMA4, ACLY, DTNBP1, STX16, RPL39, BAIAP2, LDHD, XRN2, KRT19, LMNA, PXYLP1, HACD3, TLE5, EMP3, NOX4, ARPC3, RELCH,
ADAM9, TOR4A, BMAL2, AEBP2, SLC35A1, DACT2, DUSP2, RPL3, MAGED2, SAV1, RFX5, NACA, PLEKHA6, SAMHD1, RASSF3, PDE10A, VWA8, MGP, MGST2, EEF2, TIMM21, DYNC2I2, CMTR2, DCPH1, SLC38A7,
RPS18, NRG3, RPS3, AGGF1, RTN4RL2, COX7B, FCMR, USP4, VEGFD, VPS36, CCDC9B, COXFA4, CDK9, MDM4, CAVIN4, RPS6, SEPTIN10, CTSB, RTN4, PRKAR2B, ITIH2, SGSM1, ITIH5, MTG2, HERC6,
USP15, SOCS6, NAB2, TNFRSF1A, FDXR, SQOR, GAS6, XXYLT1, ETFB, MAP2K4, RAB36, RNF123, PTPRJ, SARDH, EIF3F, SEMA4B, ATP5MC3, EEF1A1, MGMT, VAX2, RPL6, PRDM8, SH3TC1, PFKL, RAPGEF5,
UBA7, SEMA7A, PPP1R12B, PWP2, RPL4, N4BP1, MAML3, JAG2, SDHC, EHD2, RNF145, CYB5A, TINAGL1, RPL8, HM13, IKBKB, RPL32, ACAA2, LTBP3, TICAM1, GGTA1, HEG1, C12orf57, WNK4, PLEKHG4,
PDE1A, IL6R, CD14, LYPLA1, JUNB, XPR1, CUEDC2, ASIC3, TBC1D2B, NNMT, RPS24, CAVIN1, PLEKHM1, MRI1, XPC, ITGB8, ECE1, ADAM10, EPDR1, OR52R1, ACY3, ATF6, PLXNA3, PPP1R14C, ATP5F1A,
SH3BGRL2, VAV2, EHF, GLUD1, XDH, HAO1, RXRA, NTRK3, FTH1, PFKFB2, ABCG2, FBXL6, RPS3A, FIBP, RIN1, EMILIN2, ARRB1, IGFBP6, IGFBP4, POU6F1, PLIN4, TBC1D8, LMO4, TUBA8, NARS2,
SPINK6, ALDH2, PRDX3, RWDD2B, HNF1B, OXNAD1, CD276, HCN1, GPRIN3, TNFRSF1B, SYNGR2, B4GALT5, GNPDA1, TMEM41A, CX3CL1, TMOD3, HAGH, ORAI2, TMEM132A, ECM1, PIP4K2A, INF2, ZRSR2, PTGER1, FAM43A,
RPS25, SLC6A19, FOXQ1, PHYHD1, DZIP1, CDA, SCRN2, PPARD, GPX4, PDE6H, RPL23, DYNC1LI2, LYPD2, PIK3IP1, QARS1, NIPAL1, RHOU, RNPEP, OLFML2B, FKBP8, CLEC3B, LGALS2, FAM120C, EMG1, SLC25A4,
PLEK2, IDH1, NLN, RPLP2, FAM20C, SPMIP7, UQCRFS1, CEP85, KCNK5, G3BP2, CHP1, TBCD, E2F2, ALDH3B1, MRPS14, SLC25A43, ABCC9, SIK2, TMEM51, ATP1B3, ANKH, SEC24C, MKS1, TMEM254, DOP1A,
GFRA4, EXOSC7, CCDC91, TRMT11, SERTAD1, FAM13A, LAS1L, SLCO2A1, GLIPR2, CTXND1, RPS23, BBS12, OLA1, RBP4, GPRC5B, IFNLR1, TNFAIP2, CDK2AP2, KSR1, PRRT1, SLC30A4, RAI14, TGFBRAP1, WDR12, NOVA1,
UBXN11, ADCK5, NPM1, MUSTN1, RPS13, LY6D, ATAD1, RPS9, APLP2, PPTC7, RNASE4, ABHD14B, HP, VDR, CCT8, ADRA2B, ERRFI1, RFK, MYO18A, BARX2, RASL11A, ADAMTS15, RPL22L1, TRPM6, EMX2,
FKBPL, LGALS3, EVI2A, IARS2, DES, ARHGDIB, MEMO1, RNF115, WDR13, JAK1, RPL30, MRPS11, TGM5, AP3M2, FAH, ZFP36L2, MCEMP1, TMEM70, MTX2, AKAP1, S100A6, GPX1, PYURF, PXN, COMMD4,
TOB1, KCNJ15, ASIC4, TTC39B, NR1H4, SRGAP3, CD248, CPT2, RPS10, PCDHGC5, TIMP4, PRR13, AP1S2, VAMP5, MMP19, NAV1, APBB3, DLAT, LCMT1, UQCRC1, KRCC1, RPL36A, BIN1, MSRA, REM1,
PEX11A, RBP7, ACAD9, TMEM147, GUF1, RPL21, ZFAND1, SUCLG2, EYA3, TREX1, DPY19L3, SLC12A7, COA3, RPS27L, PTGR3, STXBP6, PTPN3, PRICKLE2, NPTN, C6orf118, PLAT, CITED2, DGKG, MVB12B, LIPE,
BIN3

Gene list: GSE165647_5_v_3_cry2_mouse
sample empty vector control high density âx80x93 biological replicate mefs /variation stable overexpression c myc 500 cells/well mouse embryonic fibroblasts vs sample cry2 s510l low density âx80x93 biological replicate mefs /variation stable overexpression c myc 150 cells/well mouse embryonic fibroblasts (RummaGEO, )
Study: GSE165647
Link: https://rummageo.com/term-search?q=GSE165647
